Organism: Homo sapiens
Source: Enrichr library Diabetes Perturbations GEO 2022
Set type: genes differentially expressed in disease samples or models against controls
Resource: https://appyters.maayanlab.cloud/#/Gene_Expression_T2D_Signatures

Up-regulated or higher (174):
ABHD16B, ABI3, ADAM8, ADAMTSL1, AGER, ALPL, ANKRD1, ANO9, APOC1, ARHGDIG, ARHGEF5, ASCL5, BATF, BCL11B, C1QA, C1QB, C4A, C4B, CARD11, CCDC183, CCL18, CCL4, CCR5, CD2, CD244,
CD3E, CD79B, CDC42EP5, CEACAM21, CEBPA, CHI3L1, CHPF, CIMAP1A, CLCF1, CLEC4G, COL1A1, COL25A1, CORO1A, CPA4, CSF2RB, CTU1, CXCL11, CXCL9, CXCR1, CYBA, DLL1, DOK1, DTL, E2F1, EMID1,
ENKD1, EOMES, EPS8L2, EVA1B, FASN, FBXL6, FCGBP, FCGR3B, FGR, FJX1, GALK1, GALNT12, GALNT3, GLIS1, GMIP, GPR174, GPR27, GSTT2B, GZMH, HCK, HLA-C, HLA-DOB, HLA-DRB4, HPR, HR,
HSF2BP, IGFN1, IGLL5, IL1RAPL1, IL22RA1, IL4I1, IRF4, JCHAIN, KCNA3, KCNN4, KLF16, LAG3, LIF, LILRB2, LMNTD2, LMTK1, LRRC71, LTC4S, LY75-CD302, MCCD1, MDK, MGAM2, MICALL2, MKI67, MMP9,
MPZ, MYBPC3, NCF2, NGFR, NOG, NRM, NUTM2A, OR2A7, PANX2, PAX8, PCDH8, PCDHAC2, PCED1B, PDF, PENK, PHOSPHO1, PLP1, PMFBP1, POU2F2, PROK2, PRRT4, PRSS36, PSAT1, PSMB8, PTPRCAP,
RARRES2, RAVER1, RBP5, RCN3, RGPD2, RHEBL1, ROR2, S100A9, S1PR4, SAA1, SAA2, SAP25, SASH3, SAXO4, SCD, SCML4, SELL, SEMA7A, SETD9, SFRP5, SH3BP1, SLAMF1, SLC7A10, SNX32, SOCS3,
SPDYE18, SRC, ST14, STMN3, STXBP2, TAGAP, TBX21, TEX22, TMEM102, TNF, TNFRSF10C, TOP2A, TRPM2, TSC22D4, TTC9, TWIST1, USP50, UTS2R, VASN, VWA5B2, WASF1, ZACN, ZBED2, ZNF454

Down-regulated or lower (147):
ABCC12, ACAN, ACSM6, ADORA2B, ADTRP, AKR1B10, ALG10, ALG6, ANKRD18B, AP1S1, AQP6, ARGFX, ARPC4-TTLL3, ARSJ, ASPHD2, ATAD2, ATP23, ATP6V1C2, B3GALT2, BBS10, BSCL2, BSPRY, BTBD8, C6, CACNG4,
CCDC121, CCDC83, CHAC2, CHRDL2, CLCNKA, CYP3A7-CYP3A51P, DACH2, DEFB124, DIO1, ERICH2, ERVMER34-1, ETNPPL, F11, F8A3, FAM151A, FAM156B, FAM162B, FBXL13, FFAR1, FGF9, FOXL1, FUT6, GAD2, GAS2L2, GMNN,
GNGT1, GOLGA2, GOLGA6L10, GOLGA8O, GPR52, GSDMC, GSTM1, HAS3, HLA-DRB5, HPSE2, IL31RA, ITLN1, KBTBD8, KCNA5, KCNE1, KIF20A, KLHL2, KLKB1, KRT15, LANCL3, LPAR4, LRRC70, LYSET, MAGEE1, MAP1LC3B2,
MED12L, MMP7, MMRN1, MORN2, MUC22, NKRF, NMUR2, NPIPA3, NUPR2, NUTM2E, OR10AD1, OR5K1, PAPOLB, PAQR9, PCDHA5, PGBD5, PHACTR3, PHEX, PHYHIPL, PI4K2B, PIRT, PKHD1L1, PLA1A, PLCZ1, PLPPR4,
POLR2J2, PRMT6, PTCHD4, PWP2, RHOXF2, RNF17, SCGB1D2, SCN3A, SFT2D3, SIGLEC16, SLC1A1, SLC26A3, SLC30A8, SLC35F1, SMCO3, SPATA22, SPDYA, SSTR1, ST20-MTHFS, ST8SIA2, STARD6, STXBP5L, SYCP2, SYCP2L, SYT14,
SYT16, SYT9, TAS2R13, TAS2R46, TBC1D3C, THAP8, TIGD4, TMEM254, TMEM74, TNFRSF17, TNFSF12-TNFSF13, TRPC4, TSGA10, TSHR, TUB, VANGL2, VWA3B, XAGE5, XRCC4, ZMYND12, ZNF222, ZNF69

Gene set: GSE107894 Metformin Visit1 Hs Muscle
Study: GSE107894
